Organism: Homo sapiens
Source: Harmonizome dataset Tahoe Therapeutics Tahoe 100M Perturbation Atlas
Set type: drug perturbation
Association: gene-drug perturbation associations by differential expression of gene following drug perturbation
Measurement: gene expression by RNA-seq

Increased expression (100):
TIMP3, CD55, IL1RAPL1, LMO7, PALM2AKAP2, B2M, MT2A, PDLIM5, PODXL, CD44, SLC35F3, PDE4D, HERC4, HMGA2, RASAL2, HLA-B, CDK6, RPS8, LRRFIP1, ALCAM, KCNMA1, FTH1, MTSS1, TPT1, RPS6,
RPS13, SULF2, EFNA5, LDHA, RPLP2, IFITM1, RPL37, MT1E, RPS12, THSD4, LAMC2, PSD3, BCAR3, EXT1, POTEF, RPL37A, RPLP1, ANO1, KLF5, PRSS23, NFATC2, ST3GAL6, AMOTL1, RPL35A, SAMD9,
OSMR, RPL12, IGF2, AKAP13, ZSWIM6, MBNL1, IFI6, RPL34, EGFR, IFI44L, HSP90AA1, RPS3, RAD51B, SIK3, MPRIP, INTS6, GBE1, CSMD2, DST, RPL31, IFIT3, MACF1, IFITM3, EEF2, CMIP,
RPS25, IFI27, ENO1, RPS19, PCDH1, RPL11, ASPH, DDX60L, ATP2B4, PLS3, IMMP2L, MECOM, RPS21, RPS27, HSPG2, AGAP1, DOCK5, CUX1, ACTG1, RPL5, DOK5, EXOC4, RPL36A, HDAC9, DPYD

Decreased expression (100):
- NAMPT (nicotinamide phosphoribosyltransferase)
- SOD2 (superoxide dismutase 2)
- MEF2A (myocyte enhancer factor 2A)
- CLU (clusterin)
- HSPA5 (heat shock protein family A (Hsp70) member 5)
- RICTOR (RPTOR independent companion of MTOR complex 2)
- OGA (O-GlcNAcase)
- HSP90B1 (heat shock protein 90 beta family member 1)
- RBM39 (RNA binding motif protein 39)
- H1-0 (H1.0 linker histone)
- TRIO (trio Rho guanine nucleotide exchange factor)
- RAI14 (retinoic acid induced 14)
- ANLN (anillin, actin binding protein)
- ARFGEF2 (ARF guanine nucleotide exchange factor 2)
- GOLGA4 (golgin A4)
- EMP1 (epithelial membrane protein 1)
- KDM3A (lysine demethylase 3A)
- ITCH (itchy E3 ubiquitin protein ligase)
- SPAG9 (sperm associated antigen 9)
- ARL6IP1 (ARL6 interacting reticulophagy regulator 1)
- NPEPPS (aminopeptidase puromycin sensitive)
- CANX (calnexin)
- DLG1 (discs large MAGUK scaffold protein 1)
- SUCO (SUN domain containing ossification factor)
- ERO1A (endoplasmic reticulum oxidoreductase 1 alpha)
- RLF (RLF zinc finger)
- POLR2A (RNA polymerase II subunit A)
- RAB6A (RAB6A, member RAS oncogene family)
- ALDH3A1 (aldehyde dehydrogenase 3 family member A1)
- GARS1 (glycyl-tRNA synthetase 1)
- KIAA1217 (KIAA1217)
- LMAN1 (lectin, mannose binding 1)
- PDK3 (pyruvate dehydrogenase kinase 3)
- MORF4L2 (mortality factor 4 like 2)
- YWHAZ (tyrosine 3-monooxygenase/tryptophan 5-monooxygenase activation protein zeta)
- GPRC5A (G protein-coupled receptor class C group 5 member A)
- SQLE (squalene epoxidase)
- KRT6A (keratin 6A)
- FHIP1A (FHF complex subunit HOOK interacting protein 1A)
- ANXA1 (annexin A1)
- HELZ (helicase with zinc finger)
- HERC3 (HECT and RLD domain containing E3 ubiquitin protein ligase 3)
- KDM5B (lysine demethylase 5B)
- DENND4C (DENN domain containing 4C)
- KDM6A (lysine demethylase 6A)
- TNFRSF10D (TNF receptor superfamily member 10d)
- PTPRJ (protein tyrosine phosphatase receptor type J)
- LGR4 (leucine rich repeat containing G protein-coupled receptor 4)
- RBPJ (recombination signal binding protein for immunoglobulin kappa J region)
- CTNNA1 (catenin alpha 1)
- CEMIP (cell migration inducing hyaluronidase 1)
- SRP54 (signal recognition particle 54)
- MINDY2 (MINDY lysine 48 deubiquitinase 2)
- COG5 (component of oligomeric golgi complex 5)
- IFRD1 (interferon related developmental regulator 1)
- EZR (ezrin)
- ZNF292 (zinc finger protein 292)
- SBF2 (SET binding factor 2)
- RNF145 (ring finger protein 145)
- CUL4B (cullin 4B)
- HIBADH (3-hydroxyisobutyrate dehydrogenase)
- ARID4B (AT-rich interaction domain 4B)
- DSTN (destrin, actin depolymerizing factor)
- ARHGAP12 (Rho GTPase activating protein 12)
- ARRDC3 (arrestin domain containing 3)
- AP3B1 (adaptor related protein complex 3 subunit beta 1)
- YBX3 (Y-box binding protein 3)
- PJA2 (praja ring finger ubiquitin ligase 2)
- USP3 (ubiquitin specific peptidase 3)
- MAP3K2 (mitogen-activated protein kinase kinase kinase 2)
- CDC73 (cell division cycle 73)
- ANKRD33B (ankyrin repeat domain 33B)
- COPA (coat protein complex I subunit alpha)
- PHF21A (PHD finger protein 21A)
- LIFR (LIF receptor subunit alpha)
- COPB1 (coat protein complex I subunit beta 1)
- SLC5A3 (solute carrier family 5 member 3)
- NUP58 (nucleoporin 58)
- BHLHE40 (basic helix-loop-helix family member e40)
- GATA6 (GATA binding protein 6)
- BRWD3 (bromodomain and WD repeat domain containing 3)
- PAN3 (poly(A) specific ribonuclease subunit PAN3)
- HYCC2 (hyccin PI4KA lipid kinase complex subunit 2)
- DPM1 (dolichyl-phosphate mannosyltransferase subunit 1, catalytic)
- B4GALT5 (beta-1,4-galactosyltransferase 5)
- RIPK2 (receptor interacting serine/threonine kinase 2)
- GPCPD1 (glycerophosphocholine phosphodiesterase 1)
- SKIC3 (SKI3 subunit of superkiller complex)
- WTAP (WT1 associated protein)
- DHRS3 (dehydrogenase/reductase 3)
- TOP2A (DNA topoisomerase II alpha)
- NBAS (NBAS subunit of NRZ tethering complex)
- NUCKS1 (nuclear casein kinase and cyclin dependent kinase substrate 1)
- ZMYM2 (zinc finger MYM-type containing 2)
- MDM2 (MDM2 proto-oncogene)
- NFAT5 (nuclear factor of activated T cells 5)
- PNISR (PNN interacting serine and arginine rich protein)
- NCOA3 (nuclear receptor coactivator 3)
- TRA2A (transformer 2 alpha homolog)
- GLYAT (glycine-N-acyltransferase)

Set: Sapanisertib_Hs 766T
Sapanisertib perturbation in Hs 766T cell line (Tahoe Therapeutics)
